Set: BRD-K07390518
Species: Homo sapiens
Database: Harmonizome dataset LINCS L1000 CMAP Chemical Perturbation Consensus Signatures
Set type: small molecule perturbation
Association: gene-small molecule associations by differential expression of gene following small molecule perturbation
Measurement: gene expression by L1000 assay

Increased expression (290):
PNLIP, RPS10, RPS18, PPIA, INS, CPA1, HOXC4, SERINC5, CCN4, CELA2B, HOXC6, EIF4G3, WASF3, LGR4, NAP1L3, ZNF423, ARID3A, PCDHA2, CTRB2, ADA, GAS1, CELA2A, CTRL, PDS5B, NIT1,
CUZD1, IAPP, IRF4, INPP5A, SMIM7, RAI2, PIK3R1, PNLIPRP1, SYCP1, MYD88, PDE10A, LMCD1, HOXD11, DCUN1D2, WT1, RPP38, RPL7A, PDIA5, FKBP14, BBS4, KIF3A, UPF2, POLR3B, RDH11, CT62,
HDAC3, PDCD4, AFG2B, TNFSF9, ATXN1, ZNF432, ZBTB39, MAVS, PWWP3A, MFAP1, GOSR1, BAZ2A, PRRC1, BCL9, CELA3B, EPM2A, SYT11, USP16, HOXD3, HOXD9, KIAA0586, AGGF1, FOXA1, DVL3, POLG2,
UPK1B, AMACR, KANSL1L, CORT, RWDD2A, MAP9, KLK3, ACAA1, EPHB4, TXNL4B, ARHGEF18, NSUN3, BBS7, DGKB, RAB11FIP2, OLFML2B, MEOX1, ING1, HERC3, ZNF14, FBXO42, DRD1, SRPK2, CCN5, SREK1IP1,
SERPING1, CEP72, NUMB, KLK2, FNBP1, ADAMTS5, PLAG1, DNAJC16, OTUD3, DSG2, DMXL1, XIAP, LRRC32, SLC35E1, C1QTNF3, WASL, DSC2, RPL32, TDRD7, IFT22, TRPV2, HOXD10, CAMKMT, ASPN, FBXL12,
COL14A1, RPGRIP1L, EXOC6B, MFAP5, SPP1, HOXD1, DOCK4, CETN3, GCG, MTOR, SPON1, TMF1, SLC6A2, RIOK2, MYO1D, SH2D1A, BLCAP, CLPS, KCND2, PPY, ERC1, CNOT4, STK38L, OSR2, TNFAIP6,
SQOR, PSME4, BRD8, SHOC2, RPL39L, ATF7IP2, PITRM1, KIF5C, ZNF493, IL13RA1, PPP2R2B, ZNF200, GCC1, HOXA1, UBE3C, TMPRSS2, AOPEP, FABP2, HEXIM1, PIKFYVE, COL16A1, GNPDA1, MN1, SLC66A3, EVL,
ZCCHC24, C21orf91, STRN3, NUP93, RAD9A, PHTF1, JADE3, MFAP3, HS2ST1, LRP6, PIK3R3, MAGEB3, LCOR, SIRT4, TCEAL4, MYT1L, FER, PRSS1, TPST1, ZNF506, OGFOD2, TIGAR, CRHR1, ZNF124, MINDY2,
CDH22, APC, VCAN, FOXC1, CRNKL1, PANK3, RNF31, CTRC, BPTF, URGCP, AKAP4, PLA2G12A, NAT1, RUNDC3A, VPS54, AOC3, ASTE1, TOP2B, PPP1R1A, DAAM2, PNLIPRP2, NPY, FBLN2, NFAT5, TRIM24,
PAGE4, DDO, ELF2, CLCN1, DDX52, KIDINS220, B4GALT4, LNPEP, MAST3, EML1, MAML1, STEAP1, ANPEP, PLA2G1B, DUSP2, ZNF292, PEX12, PKNOX1, SYNDIG1, IFT74, SGMS1, SEC23IP, GPNMB, SLC9A6, DUSP22,
IFNAR2, SLITRK2, SEPTIN6, GTF2E1, TASP1, LRRC15, SST, ADIRF, ITSN1, RNF111, ECM2, CHTOP, FAM8A1, ALDOC, SLC19A2, PLEKHF1, ZSCAN32, MAPK9, WDR37, SF3B3, ZCCHC10, ACOXL, TSLIG3A, ZNF430, TMEM127,
CPA2, DOK4, PCMT1, INTS13, ALDH18A1, IL26, RPS6KA3, TRIM5, NSMCE4A, SYNRG, ZFC3H1, RYR2, ZFP37, CLIP3, ARG2

Decreased expression (297):
PTMA, ITM2B, CTNNA3, MSRA, DAPK2, FOXN1, GNG13, HLA-F-AS1, FMO4, CNTN2, FN3KRP, TSPAN32, PLEK2, RPS6KA6, C6orf15, CDK16, SCCPDH, HYI, SLC47A1, RBMX, CD302, TYRP1, FBXW10B, CCL23, GLRA1,
IFNA7, DCHS2, GPR31, PYCARD, NME1, DNASE1L3, ADGRA3, KCNK7, CCT5, UGT2B28, HAO2, CROCCP3, CD1A, GABRB2, TNNI3K, CLEC1A, OLA1, CHMP2A, TECTA, OR7C1, TRIM3, PRDM8, KSR1, MGST2, UBA2,
SPG21, VPS53, DENND2D, ANP32E, GRPR, TRMT1, F2RL2, LENEP, RPS25, EEF1A1, RPL38, THNSL2, KLF3, PTPA, ATXN3L, AP1M2, GLRA2, FGF22, CACNA1F, GABBR2, FZD9, KCNJ10, PXMP4, SLC5A4, CD59,
SLC25A6, CHRM5, STOML2, RNASET2, CHMP3, LGALS13, PPT1, PTPN12, SNRPF, EDA2R, RANBP17, TMLHE, RDH16, CLN6, SLC2A4RG, SEPTIN9, ERN1, PCSK2, CCND3, HTR1D, CADM3-AS1, HTR1A, PTCH2, ABCB11, SEC14L3,
BDNF, GJB4, PRAMEF11, ATF6B, SYT2, KRT33B, CD207, TGFB1I1, PTP4A1, SLC1A7, PRPF19, ASPSCR1, NPTX1, SCAMP2, TJAP1, DGKQ, SOX21, APOE, CD63, NUDT3, VAPA, ZNF550, PRR14L, HOXA5, DHRS12,
YIPF2, EFNA2, CRHR2, ABCC3, TBC1D22B, PSMD14, NPBWR2, HNRNPD, MYL12A, ART4, CHRM2, JHY, MYL9, SPTBN5, SNU13, SLC22A6, HNRNPL, CACNG2, CYP3A43, CAMK1, PFN1, KCNJ9, SLC22A11, RPL23AP32, GAS6,
JPH2, APOL5, TTC22, RGR, GPR52, SLC25A24, FZD8, ADAT1, SHMT1, TLX1, ARHGEF5, SEPTIN4, FGF2, GFRA4, DUS1L, CORO1C, TPM1, HCRT, HCRTR1, KRTAP2-4, TSR2, NFE2L3, PPCS, BMP4, RAMP2,
FAM76A, TFDP3, CNPY3, TOR4A, SLC25A42, UBAP2L, NKAIN1, IL36R, FGL2, OPHN1, P2RY2, RPRM, RNPEP, CDHR1, GGA2, GPRC5A, ENOSF1, NDUFA10, ADGRF5, TEX28, TFPI2, NSUN5, EZR, LY6G6C, GPAA1,
ALDH3A1, NMU, NEUROD4, MRPL9, GPR37, SCARB2, FCGBP, GTF3C2, POU5F1B, CNGB3, ZNF76, CD33, PCDHB1, KIR2DL1, IFNA4, MAPK3, PPDPF, NUTF2, FOXE3, ETNK2, TBC1D22A, GRID2, DKK4, EIF4H, DRC4,
KRT81, ZNF638, POLR3D, MAP3K19, MRPS16, RND3, ATRAID, ETFA, COTL1, B3GALT1, HS3ST3B1, KLRB1, RHOD, DNAJC7, KCNQ1, ME1, RENBP, OR7C2, URM1, TRMT112, NME8, RTL8A, OR52A1, POLR1E, BFSP2,
NAP1L4, KCNC4, LAS1L, BPY2, PHKG1, SLC6A3, MACROD1, CALB2, DPM2, CNBP, STAB2, HTRA1, CBLN1, ACTR3, USP10, LUZP4, CUL9, FABP7, GNB1, GALC, GPR143, CAV2, POU3F3, COL4A1, KRTAP5-8,
MCOLN3, GABRA1, PSMB1, CD5L, KRT32, GH1, DARS2, GPR18, CREBL2, SP140L, FANCG, MYO16, STYXL1, TADA3, CLTA, KCNH1, NTS, ACTB, MPL, SF3B1, MRPS18B, RBMS2
